Organism: Homo sapiens
Source: Enrichr library Diabetes Perturbations GEO 2022
Set type: genes differentially expressed in disease samples or models against controls
Resource: https://appyters.maayanlab.cloud/#/Gene_Expression_T2D_Signatures

Up-regulated or higher (148):
ALB, CPB2, XYLB, GAS2, CPS1, ALDH8A1, DIO1, SRD5A2, TMIGD1, ACOT12, CALB1, APOF, UGT3A2, SAA2, GPM6A, CPN1, STAR, ITIH3, SLC27A5, CYP1A2, APOA1, SERPINA10, VTN, CRP, GGT1,
C8B, SLC10A1, AMBP, UPB1, ALDOB, HAO1, HAAO, OTC, C8G, COMT, SLC38A3, PROC, C8A, CIDEB, SLC17A1, UPP2, CFI, PIGR, SLC38A4, FGG, F9, BHMT, SLC25A47, F12, FGL1,
FGA, LRP2, GLS2, ABCB11, APOA5, SLC2A2, GC, HNF4A, PLSCR2, SERPINF2, FTCD, SPP2, HSD17B6, C9, MSLN, FBP1, SERPINC1, APOH, UROC1, SERPINA6, SLC13A1, SLC17A3, PLG, TTC36, IGFBP1,
SPINK1, TFR2, APOC3, CUBN, UGT2A3, SLC22A7, HSD3B2, DNASE1, PROZ, KLKB1, PEF1, CYP7A1, DNAJC22, PZP, AADAC, HAMP, FGB, AADAT, SLC7A13, CHGA, SAA4, TMT1B, APOM, FABP1, GJB1,
UGT3A1, MEP1A, HSD17B13, IL1RAP, SLC3A1, ARG1, PDZK1, ASGR1, TAT, F2, ACSM1, PIPOX, SCGB1A1, MAT1A, MBL2, APOA2, HPX, BHMT2, IYD, TTR, APOB, UMOD, APCS, ELOVL2, NAT8,
ITIH2, HGD, SAA1, HAO2, AFM, PDXDC1, GLYAT, KNG1, HRG, SBSN, AZGP1, SLC5A8, PAH, GNMT, AASS, RGN, F13B, TDO2, APOC4, ANGPTL3, HPD, HPN, AHSG

Down-regulated or lower (176):
ACTA1 ACTA2 ACTG2 ACTN3 ADAM8 ADAMDEC1 ALDH3A1 AMPD1 APOBEC2 APOD AQP3 ARG2 ASB2 ATF3 ATP2A1 ATP6V0D2 BACE2 CAP2 CAPG CASQ1 CCL2 CCL3 CD300LB CD44 CD52
CD68 CD9 CDC50B CDH1 CDS1 CERS3 CKM CLDN23 CLDN4 CLDN7 CLDN8 CLEC4D CLEC4E CNN1 CTSE CTSS CXCL2 CYTL1 DIO2 DSP EGR2 EHF EPCAM EPYC ESRP1
EYA4 FA2H FAM25C FMO5 FOS FOXA1 FOXQ1 FXYD3 GAS2L3 GATA3 GLIPR1 GPNMB GRHL3 IL1RN IL7R IRF6 ITGA8 ITGAX ITGB2 IVL KCNN4 KLF5 KRT18 KRT19 KRT20
KRT5 KRT7 KRT8 LAD1 LCN2 LCP1 LDB3 LEPR LGALS3 LY6D LYPD3 MAL MBP MGP MMP12 MMRN1 MOXD1 MPZ MYBPC2 MYH1 MYH11 MYH2 MYH4 MYL9 MYLK
MYO1F MYOCD MYOM1 MYOT MYOZ1 NCMAP NEB NR4A1 OTOP1 PAQR5 PCP4 PCP4L1 PDK4 PDLIM3 PDXDC1 PERP PLEK PLET1 POF1B PPP1R12A PPP1R14A PRDM16 PROM2 PSCA PVALB
PYGM RAB27B RBM24 RBM4B RGS1 RIMS1 RNF128 S100A4 S100A6 SDC1 SFN SH3BGR SH3GL2 SHH SHISA3 SLC14A1 SLC15A3 SNX31 SPINT1 SPINT2 SPP1 SPRR1A SPRR2F SPTSSB SRD5A1
ST8SIA6 STAP1 SYNPO2 TACSTD2 TAGLN THBS4 TIMP1 TMPRSS2 TNC TNNC2 TNNI2 TNNT2 TNNT3 TPM1 TPM2 TRIM29 TSPAN8 TTN UCP1 UPK1A UPK1B UPK2 UPK3A VAT1L VSIG2
WFDC2

Gene list: GSE140953 AhsgKnockout Mm Chip BAT
Study: GSE140953
